CPC006 MCF7 6H-arp 101-10.0
Homo sapiens, Enrichr library LINCS L1000 Chem Pert

Set type: genes differentially expressed after treatment with a drug or compound
Resource: https://clue.io/

Up-regulated or higher (51):
- AASS (aminoadipate-semialdehyde synthase)
- ABCA4 (ATP binding cassette subfamily A member 4)
- ACVR1 (activin A receptor type 1)
- ADH5 (alcohol dehydrogenase 5 (class III), chi polypeptide)
- APC2 (APC regulator of Wnt signaling pathway 2)
- ARHGAP19 (Rho GTPase activating protein 19)
- ARHGAP22 (Rho GTPase activating protein 22)
- BIRC2 (baculoviral IAP repeat containing 2)
- BRAP (BRCA1 associated protein)
- C19orf53 (chromosome 19 open reading frame 53)
- CACNA1G (calcium voltage-gated channel subunit alpha1 G)
- CASC3 (CASC3 exon junction complex subunit)
- CD300A (CD300a molecule)
- CDC42EP1 (CDC42 effector protein 1)
- CEP76 (centrosomal protein 76)
- CPD (carboxypeptidase D)
- CREBBP (CREB binding lysine acetyltransferase)
- CSF3R (colony stimulating factor 3 receptor)
- CYP2A7P1 (cytochrome P450 family 2 subfamily A member 7 pseudogene 1)
- DCK (deoxycytidine kinase)
- EPHX2 (epoxide hydrolase 2)
- EPS8L2 (EPS8 signaling adaptor L2)
- ERAL1 (Era like 12S mitochondrial rRNA chaperone 1)
- FLJ42627 (uncharacterized LOC645644)
- FSCN1 (fascin actin-bundling protein 1)
- GADD45B (growth arrest and DNA damage inducible beta)
- GCLC (glutamate-cysteine ligase catalytic subunit)
- GHR (growth hormone receptor)
- GP6 (glycoprotein VI platelet)
- GRN (granulin precursor)
- GTF2H3 (general transcription factor IIH subunit 3)
- HUS1 (HUS1 checkpoint clamp component)
- IFT122 (intraflagellar transport 122)
- JPT2 (Jupiter microtubule associated homolog 2)
- KAT7 (lysine acetyltransferase 7)
- KHDRBS3 (KH RNA binding domain containing, signal transduction associated 3)
- KIR2DS5 (killer cell immunoglobulin like receptor, two Ig domains and short cytoplasmic tail 5)
- MBNL2 (muscleblind like splicing regulator 2)
- NKAPD1 (NKAP domain containing 1)
- PAX4 (paired box 4)
- PDGFRA (platelet derived growth factor receptor alpha)
- PLCE1 (phospholipase C epsilon 1)
- PRY (PTPN13 like Y-linked)
- PTK2B (protein tyrosine kinase 2 beta)
- PTN (pleiotrophin)
- RFX5 (regulatory factor X5)
- SEC63 (SEC63 protein translocation regulator)
- STIMATE (STIM activating enhancer)
- TANK (TRAF family member associated NFKB activator)
- TLCD3A (TLC domain containing 3A)
- ZC3H7B (zinc finger CCCH-type containing 7B)

Down-regulated or lower (23):
ANKRD36BP2, APBB2, ATP2A3, BLMH, CARMIL1, CNOT3, CNOT8, DAXX, DUSP3, EGFR, EID1, HAX1, HBB, HROB, IFI44L, KIF14, MYL9, PDE4DIP, PHC1, PPIA, RPN1, TFDP1, ZSCAN2
